Organism: Homo sapiens
Source: Harmonizome dataset CMAP Signatures of Differentially Expressed Genes for Small Molecules
Set type: small molecule perturbation
Association: gene-small molecule associations by differential expression of gene following small molecule perturbation
Measurement: gene expression by microarray

Increased expression (99):
ORM1, OXCT2, PARP3, COX10, MTOR, EYA4, SNCG, COL16A1, ARFGEF2, IL36G, FRMD8, YPEL1, TEC, SAFB, TBCD, N4BP2L2-IT2, LENEP, CYP2B7P, P2RY11, MADCAM1, NYNRIN, CROCC, ZNF154, MRPL44, MAGEA5P,
PMS2P3, ANKH, AGMAT, KEL, TEK, OR1E1, MYL10, FHL1, CRISP2, ARHGAP1, SIRPB1, TBC1D8, NDUFB7, BRF1, BNC2, GAD1, DLX2, SPINK5, RUNX1T1, COL4A2, SFTPB, PART1, OR2C1, KIR3DX1, ETV7,
UPF3A, RECQL5, TSC2, CRHR2, GP6, FAM182B, KLK15, APOBEC2, CRP, MTCL2, SPON2, PDZD2, PTGDR2, GIMAP5, APOBEC3C, GJD2, CD8A, LAT2, MST1, ALDOB, GNG13, SOCS7, PLEKHG3, CYP2D6, PCNX2,
STAC, PLAAT4, RAB6B, ING1, ELN, MAPK11, LOX, GATA2, STOML1, PDE4D, RUSC2, GPR22, INHBE, POLL, UBE2NL, CLDN18, INPP5J, CHRNA2, KLRK1, PVT1, STUM, TNFSF10, CA9, RYR1

Decreased expression (97):
- ALOX12P2 (arachidonate 12-lipoxygenase pseudogene 2)
- RNF39 (ring finger protein 39)
- ITGA8 (integrin subunit alpha 8)
- C14orf93 (chromosome 14 open reading frame 93)
- KRT83 (keratin 83)
- LGALS4 (galectin 4)
- NPY (neuropeptide Y)
- ZBTB33 (zinc finger and BTB domain containing 33)
- MOB3B (MOB kinase activator 3B)
- TM4SF4 (transmembrane 4 L six family member 4)
- NKAIN1 (sodium/potassium transporting ATPase interacting 1)
- AHNAK2 (AHNAK nucleoprotein 2)
- CIDEB (cell death inducing DFFA like effector b)
- ERN2 (endoplasmic reticulum to nucleus signaling 2)
- USP20 (ubiquitin specific peptidase 20)
- YBX2 (Y-box binding protein 2)
- IFI6 (interferon alpha inducible protein 6)
- XDH (xanthine dehydrogenase)
- FBXW4P1 (F-box and WD repeat domain containing 4 pseudogene 1)
- KCNN1 (potassium calcium-activated channel subfamily N member 1)
- PORCN (porcupine O-acyltransferase)
- RHBG (Rh family B glycoprotein)
- ZNF230 (zinc finger protein 230)
- TSC22D4 (TSC22 domain family member 4)
- CDON (cell adhesion associated, oncogene regulated)
- HDAC5 (histone deacetylase 5)
- B3GNT2 (UDP-GlcNAc:betaGal beta-1,3-N-acetylglucosaminyltransferase 2)
- MTCP1 (mature T cell proliferation 1)
- GPR143 (G protein-coupled receptor 143)
- GREB1L (GREB1 like retinoic acid receptor coactivator)
- ADAM15 (ADAM metallopeptidase domain 15)
- IFT81 (intraflagellar transport 81)
- MALL (mal, T cell differentiation protein like)
- PCDHB3 (protocadherin beta 3)
- TFAP4 (transcription factor AP-4)
- MDM4 (MDM4 regulator of p53)
- CEND1 (cell cycle exit and neuronal differentiation 1)
- CCDC71 (coiled-coil domain containing 71)
- PGLYRP4 (peptidoglycan recognition protein 4)
- CDK3 (cyclin dependent kinase 3)
- KCNQ3 (potassium voltage-gated channel subfamily Q member 3)
- SLC2A11 (solute carrier family 2 member 11)
- H4C1 (H4 clustered histone 1)
- MTNAP1 (mitochondrial nucleoid associated protein 1)
- SLC46A3 (solute carrier family 46 member 3)
- TM4SF5 (transmembrane 4 L six family member 5)
- TTLL1 (TTL family tubulin polyglutamylase complex subunit L1)
- IFT54 (intraflagellar transport 54)
- NPFFR1 (neuropeptide FF receptor 1)
- EMSY (EMSY transcriptional repressor, BRCA2 interacting)
- CMKLR2 (chemerin chemokine-like receptor 2)
- SLC2A9 (solute carrier family 2 member 9)
- TFF2 (trefoil factor 2)
- VCPIP1 (valosin containing protein interacting protein 1)
- CDK6 (cyclin dependent kinase 6)
- SLC7A2 (solute carrier family 7 member 2)
- ITIH2 (inter-alpha-trypsin inhibitor heavy chain 2)
- RAB40C (RAB40C, member RAS oncogene family)
- CARTPT (CART prepropeptide)
- HOXA4 (homeobox A4)
- MXD3 (MAX dimerization protein 3)
- YY2 (YY2 transcription factor)
- SLC17A2 (solute carrier family 17 member 2)
- OSMR (oncostatin M receptor)
- SLC12A6 (solute carrier family 12 member 6)
- NSUN6 (NOP2/Sun RNA methyltransferase 6)
- ARHGEF1 (Rho guanine nucleotide exchange factor 1)
- PDK1 (pyruvate dehydrogenase kinase 1)
- ZNF532 (zinc finger protein 532)
- KIAA0319L (KIAA0319 like)
- ACSL5 (acyl-CoA synthetase long chain family member 5)
- GUCY1B2 (guanylate cyclase 1 soluble subunit beta 2 (pseudogene))
- CHM (CHM Rab escort protein)
- FLCN (folliculin)
- MAL (mal, T cell differentiation protein (MAL blood group))
- CPA4 (carboxypeptidase A4)
- PTPRM (protein tyrosine phosphatase receptor type M)
- MX2 (MX dynamin like GTPase 2)
- ABCC2 (ATP binding cassette subfamily C member 2)
- CRIP1 (cysteine rich protein 1)
- DNAH17 (dynein axonemal heavy chain 17)
- ITPKB (inositol-trisphosphate 3-kinase B)
- BMERB1 (bMERB domain containing 1)
- C8orf44 (chromosome 8 putative open reading frame 44)
- ZNF205 (zinc finger protein 205)
- HSD17B14 (hydroxysteroid 17-beta dehydrogenase 14)
- NOCT (nocturnin)
- CEP295 (centrosomal protein 295)
- FKBP1B (FKBP prolyl isomerase 1B)
- MTA2 (metastasis associated 1 family member 2)
- ACP3 (acid phosphatase 3)
- LZTS3 (leucine zipper tumor suppressor family member 3)
- KDM8 (lysine demethylase 8 (putative))
- GIT1 (GIT ArfGAP 1)
- TGFBR1 (transforming growth factor beta receptor 1)
- CDK20 (cyclin dependent kinase 20)
- CRMP1 (collapsin response mediator protein 1)

Gene set: citiolone-3930
